Set: CPC004 PC3 24H-penicillin g potassium-10.0
Species: Homo sapiens
Database: Enrichr library LINCS L1000 Chem Pert
Set type: genes differentially expressed after treatment with a drug or compound
Resource: https://clue.io/

Up-regulated or higher (14):
ITGA2, LHCGR, GABPB1, KCNJ12, CXCR4, DBI, DYNC1LI2, KRT19P2, BICD2, INO80B, OR7A5, PTMA, GCLC, ABCA6

Down-regulated or lower (9):
- ABHD5 (abhydrolase domain containing 5, lysophosphatidic acid acyltransferase)
- ALDH3A2 (aldehyde dehydrogenase 3 family member A2)
- BMP7 (bone morphogenetic protein 7)
- CEP97 (centrosomal protein 97)
- CLDN7 (claudin 7)
- HCG4B (HLA complex group 4B)
- HLA-DMA (major histocompatibility complex, class II, DM alpha)
- LINC01565 (long independently transcribed non-coding RNA 1565)
- SNAP25 (synaptosome associated protein 25)
